Gene set: Supplemental, PMC5531611 (Tablesupplemental)
Species: Homo sapiens
Database: Enrichr library Table Mining of CRISPR Studies
Study: PMC5531611
Set type: hits from tables of published CRISPR screens

Genes (11):
WASHC5, WASHC3, CAPZB, WASHC4, WASH2P, SNX1, CAPZA2, SNX2, WASHC2C, CAPZA1, WASHC2A
